# BG-1030

Organism: Homo sapiens
Source: Enrichr library LINCS L1000 Chem Pert Consensus Sigs
Set type: genes differentially expressed after treatment with a drug or compound
Resource: https://maayanlab.cloud/sigcom-lincs/#/Download

Up-regulated or higher (246):
SEMA3A, SLC6A8, CCL4, CHAC1, OSTM1, SLC25A20, RAB5C, NOTCH1, PDE2A, SGPP1, SEL1L, ACSL3, ANPEP, MCOLN1, SLC26A3, GLRX, MT2A, MRPS12, MTRR, TECR, PCNA, ALB, FHL1, CIDEC, PAEP,
CDA, PCMT1, DHRS11, IFI44, HSD17B12, CRNKL1, ETV1, RUVBL1, SCG2, MFAP3, PDCD6, DCPH1, MAOB, RETSAT, ST6GAL1, BCAP31, PRDX6, TMT1A, POLR3K, DHRS2, ACO1, TK1, CPE, EPB41L4B, SMPDL3A,
ZZEF1, HMG20B, MT1HL1, NELL2, CIDEA, L1CAM, MAGEA3, SNX7, RBPMS, SLC39A14, BST2, COQ8A, CTNS, MXRA5, ATP1A1, NCAPD3, MT1X, TPSB2, IL32, ORC5, FSD1, KIAA0753, FADS3, PRKAR2B, ALOX15B,
HYOU1, MT1H, TTC1, HGF, MYCBP, EIF4A3, ASS1, CILP, SCNN1A, ZNF232, TST, CAAP1, GRK5, GOLM1, MT1G, FAH, CAV1, PRDX2, LIMA1, GLS, FUCA1, ADCY9, CPB1, ADGRL2, BET1,
CRYBG1, PIK3CD, CADM1, WASHC5, WBP1L, ORMDL2, ARHGAP29, CAMK2N1, VTCN1, PLEKHM1, TKTL1, CHEK1, ISOC2, HERC5, MT1E, SPTSSA, GNG11, PCK1, TMCO1, BSG, CASP3, IL13RA2, CCDC47, AKAP12, GCG,
CAV2, TEX2, DFFA, POP5, ARG2, IMPA1, HPSE, CLDN7, UBE4A, PIP4K2C, CES2, SMAD1, ACADM, ABHD6, RTN3, ZNF423, TWIST1, MMD, GOLGA7, SHC1, SCAND1, CFD, GALNT6, PEX3, ADGRG2,
TMEM126B, KRT18, DHCR24, RPS6KA2, TPSAB1, NAT1, MUC16, GPX3, FASTKD3, UBR7, PLAAT4, NHERF1, CGA, TENT4A, CCL20, ABHD3, GMCL1, PLIN1, ATP5MG, SST, PRKACB, ALDOC, KCNJ16, GOT1, CHRDL1,
NR2F1, DPT, CD9, CA4, DLD, SSBP2, NLRP2, TRAPPC3, IDH3A, CITED2, ACACB, GNA11, SDHD, AURKB, COL15A1, ADIPOQ, TRAPPC4, POLB, BHMT2, ACAD8, PDE6D, IRS2, PLA2G15, PGAM1, TFAP2C,
NOSIP, PRSS3, TENM3, NIT1, AQP8, OAT, BMP2, NDUFB3, IDI1, APOB, MAOA, FABP4, DNTT, DEFB1, IQGAP2, NVL, DCXR, PDE8B, SUPV3L1, GAS1, TMEM135, SRPX, CPD, CALR, MOSPD1,
G6PD, EFEMP1, ENPP1, OSMR, TMEM100, GAL, HGD, TIMP4, SERPINB2, ANKRD49, OLFM1, APMAP, PACSIN2, PXMP2, SC5D, TIMP3, IMPA2, MSRB1, GABRE, SCG5, ALDH4A1

Down-regulated or lower (247):
PHLDA1, BASP1, CEACAM5, PLSCR1, NDRG2, MPO, CDK2AP1, DUSP4, ZSCAN18, ID4, CYP4B1, ALCAM, IFITM1, EPHB3, SCGB1A1, DCLK1, FZD7, DRAM1, RNASE1, HBB, NME4, ERBB2, RABGAP1, STAG2, MECOM,
ENTPD3, DKK3, HNRNPDL, LTF, CAPN3, MLF1, SRSF4, GRIA2, SUMO3, TNNC1, TPPP3, USP6NL, ZIC1, PLEKHA5, PRAME, SPRR3, NPEPL1, KRT6B, VPS13C, WDR6, SLC25A37, ADAM28, TNNI1, SMYD2, USP3,
ZNF160, NFKBIA, NCALD, EXPH5, SERPINB5, NPIPB3, TRIP6, COMT, SORBS3, PNN, BPHL, TSPAN8, TOMM20, CELF2, TESC, EMP3, TMEM176A, ATG3, SELENOW, CXCL8, PPP1R15A, KLF6, ZNF586, ANXA1, QPCT,
PGAP3, TACSTD2, IRF6, BCAS1, PLCB4, ACTC1, TCIM, FXR1, GASK1B, GLUL, CYP39A1, NDE1, SLC39A8, CST1, BTG1, MED24, DYNC1I1, S100A8, PROM1, DLC1, FGR, SNRPE, ENPP2, DPEP1, GPR37,
FXYD3, MMP12, LAMC2, PIR, COL18A1, ALDH1A1, FILIP1L, PAQR6, HNRNPA3, ANXA10, U2SURP, WAC, FAM171A1, DDX3Y, PXDC1, DST, AKT3, HS3ST1, KEAP1, TMEM176B, EPCAM, FNDC3B, AQP3, DKK1, ERBIN,
HCK, ZNF551, MNDA, ALDH5A1, GSN, NUP153, MDK, KLF5, CCDC170, HEY1, CYTIP, FAM149A, CAPN6, TSC22D2, PPM1H, EIF1B, SAT1, COL1A2, SETD5, CRISP3, ZYX, FZD2, GALNT11, RNH1, MYO6,
GCLC, GREM1, CDC25B, MMP7, NCOR2, ASXL2, SOX17, AMIGO2, MMP9, UPK1B, GRB7, CTSH, KRT13, FSCN1, TUBB2A, PHIP, LXN, RAB40B, RBMX, KIF5B, LAMP3, HSPA2, REPIN1, SLC12A2, IER5,
TMPRSS2, FOSL1, UPK3B, TRIM22, TCN1, MAP7, IGFALS, PPP3CA, GABRP, MARCKSL1, TGFBI, S100A11, ARPP19, WSB2, CAPNS1, GPX2, RSRC2, GPI, GUCY1A1, EYA2, POLR2I, CEACAM6, HNRNPL, SPRY2, FPGS,
CAPRIN2, MXRA8, OBSL1, RUFY3, SPATA20, ARID4B, BPIFA1, YBX3, WNK1, CAST, MRPL23, LY6D, GPM6A, GATAD1, IVNS1ABP, MAP2K6, ZNF83, ALDH3A1, AMMECR1, RARRES1, MYC, TNFSF10, MAGED1, TTN, DLX5,
GADD45A, MSMB, INHBA, PSCA, KLHL27, KRT5, PLBD1, BEX3, GDF15, WEE1, YME1L1, UBQLN2, A2M, ECPAS, S100P, WSB1, ATP8B1, ICA1, COCH, ETS2, NKG7, SH3BGRL
